Organism: Homo sapiens
Source: CM4AI KOLF21J CRISPRi Gene Perturbation Atlas, Harmonizome

Up-regulated genes (265):
ABCA4, ABCC1, ABCG2, ADAD2, ADAM18, ADAM20, ADGRG7, ADRA2A, AEBP1, AFG2A, ANKRD12, ANKRD30B, ANKRD62, APOL1, ARHGDIB, ASB4, ATF7IP, ATOH8, ATP6V0D2, ATP7B, AZIN1, BCL3, BET1, BRICD5, BSG,
BTN1A1, C19orf67, C1QTNF7, C1QTNF9, C8orf74, C9orf57, CACNA1F, CATSPER4, CAV1, CCDC170, CCDC27, CCDC38, CD5, CDC42BPB, CDK20, CEBPE, CFAP126, CFAP99, CFLAR, CGB7, CHD8, CLCNKA, CLDN5, CLOCK, COL6A2,
CPB2, CRYZL2P-SEC16B, CSAG3, CSNK1G2, CTRB1, CTSF, CXCL1, CYP1A1, CYTH3, DBN1, DCLK1, DDX56, DEFB118, DEPP1, DERPC, DES, DHX15, DLX3, DMP1, DNAJC28, DNASE1L3, DRP2, EPC1, ESF1, F2,
FAM186A, FAM216B, FAM9B, FBXO24, FGF6, FIMP1, FNBP1, FOXA3, GALNTL5, GARIN4, GATA3, GBP6, GDPD3, GIMAP8, GJC2, GKAP1, GMCL2, GNGT2, GNL2, GOLGA6L4, GPR12, GSTT2B, HAS1, HTR2A, IFIT2,
IFNE, IFRD2, IL10RA, ILDR1, INHBC, IRX5, ITGA10, ITGAX, ITGB3, ITPKA, JAZF1, KCNA7, KCNJ9, KCNV1, KHK, KIAA0319L, KRT14, KRT86, LMOD2, LOC114841035, LRRC55, LRRD1, LY6G5C, LY6S, LYPD5,
MAGEB3, MATCAP1, MGAT3, MRGBP, MSMO1, MTLN, MTTP, MYF6, MYL10, MYL12A, MYO18A, MZB1, NDUFS4, NDUFV1, NECTIN3, NFAT5, NLRC4, NLRP10, NOTCH2, NPFF, NR5A1, NRAS, NRGN, NRXN2, OC90,
OCSTAMP, OR2A1, OR9G1, OSTN, OTUD6A, PABPC4L, PARP15, PCDHGB5, PDIA5, PGBD4, PHLPP1, PID1, PIK3C3, PKP3, PNLDC1, POF1B, POLD4, POU3F3, PPBP, PROX2, PTPRC, RAB22A, RAB33A, RAB5B, RANBP10,
RBM20, REDIC1, RHCG, RHOH, RNF149, RNF222, RP2, RPAP3, RPL36A, RPL7, RPS5, RSPH10B, RUNDC3B, SACK1A, SACK1F, SAG, SCG2, SDSL, SERF2, SERPINB5, SH3TC2, SHISA8, SIM2, SLC1A7, SLC22A25,
SLC22A7, SLC25A31, SLC2A9, SLC35D3, SLCO1C1, SMIM35, SMTNL1, SNRNP200, SNX15, SPCS3, SPDYE2B, SPMAP1, SPMIP10, SPNS2, SPX, SST, ST6GAL2, STK31, STYX, SYT2, TACSTD2, TARS2, TAS2R1, TEX13C, TEX48,
THSD1, TIGIT, TMEM14B, TMEM179, TMEM235, TMEM278, TMEM63A, TMPPE, TMPRSS4, TNFRSF11B, TNMD, TNNC1, TNS3, TRIM4, TRIM73, TRPM5, TSHZ1, TSHZ3, TSPAN16, TXLNB, UBE2Z, UBL5, UQCR10, USH1G, USP35,
USP47, UTS2, VILL, VPS41, VWA3A, VWA7, WDR41, WEE2, WFDC13, ZEB1, ZFP37, ZNF319, ZNF431, ZNF441, ZNF843

Silenced gene: ZRANB2
